Gene set: BRD-A37735495_2-[(chloroacetyl)(4-fluorophenyl)amino]-N-cyclohexyl-2-pyridin-3-ylacetamide_MCF7_6.0_h_10.0_um
Species: Homo sapiens
Database: Harmonizome dataset LINCS L1000 CMAP Signatures of Differentially Expressed Genes for Small Molecules
Set type: small molecule perturbation
Association: gene-small molecule associations by differential expression of gene following small molecule perturbation
Measurement: gene expression by L1000 assay

Increased expression (44):
1060P11.3, ABCC1, ASNS, CBR3, CHMP1B, CLEC11A, COL11A1, CST7, CSTA, CXCL8, CYP4B1, DDIT3, DDIT4, DNAJB1, FOSL1, FOSL2, FOXO1, FTH1, GALNT12, GCLC, GCLM, GULP1, HCAR3, HMOX1, HSPA1A,
IFRD1, IL1R2, IRS2, KRT13, KRT4, MAFF, MAGEA3, ME1, PLA2G2A, PLAAT4, PLAUR, PPP1R15A, RGCC, SLC2A1, SLC2A3, SLC7A11, UCHL1, WNT5A, ZFAND5

Decreased expression (51):
- CTNND2 (catenin delta 2)
- BASP1 (brain abundant membrane attached signal protein 1)
- GUCY1B1 (guanylate cyclase 1 soluble subunit beta 1)
- KRAS (KRas proto-oncogene, GTPase)
- SPTBN1 (spectrin beta, non-erythrocytic 1)
- MLEC (malectin)
- TPBG (trophoblast glycoprotein)
- FHL1 (four and a half LIM domains 1)
- TIMP1 (TIMP metallopeptidase inhibitor 1)
- SPINK1 (serine peptidase inhibitor Kazal type 1)
- HNMT (histamine N-methyltransferase)
- CD44 (CD44 molecule (IN blood group))
- SCG2 (secretogranin II)
- FAIM (Fas apoptotic inhibitory molecule)
- RGS5 (regulator of G protein signaling 5)
- PCDH9 (protocadherin 9)
- MARCKSL1 (MARCKS like 1)
- NFIB (nuclear factor I B)
- ZNF512B (zinc finger protein 512B)
- TYRP1 (tyrosinase related protein 1)
- APOD (apolipoprotein D)
- CCL19 (C-C motif chemokine ligand 19)
- SFN (stratifin)
- MGLL (monoglyceride lipase)
- SYNM (synemin)
- MAN1A1 (mannosidase alpha class 1A member 1)
- GRB7 (growth factor receptor bound protein 7)
- MARCKS (myristoylated alanine rich protein kinase C substrate)
- TAGLN2 (transgelin 2)
- RFX5 (regulatory factor X5)
- PAFAH1B1 (platelet activating factor acetylhydrolase 1b regulatory subunit 1)
- A2M (alpha-2-macroglobulin)
- CPE (carboxypeptidase E)
- CDC25B (cell division cycle 25B)
- PSIP1 (PC4 and SRSF1 interacting protein 1)
- SOX4 (SRY-box transcription factor 4)
- ANXA4 (annexin A4)
- PTPRN2 (protein tyrosine phosphatase receptor type N2)
- HEY1 (hes related family bHLH transcription factor with YRPW motif 1)
- ANXA6 (annexin A6)
- CXCL14 (C-X-C motif chemokine ligand 14)
- CIAPIN1 (cytokine induced apoptosis inhibitor 1)
- LGALS1 (galectin 1)
- ATF5 (activating transcription factor 5)
- EPAS1 (endothelial PAS domain protein 1)
- CLDN3 (claudin 3)
- HLA-DQA1 (major histocompatibility complex, class II, DQ alpha 1)
- PIN1 (peptidylprolyl cis/trans isomerase, NIMA-interacting 1)
- SRC (SRC proto-oncogene, non-receptor tyrosine kinase)
- SUB1 (SUB1 regulator of transcription)
- HMGCS1 (3-hydroxy-3-methylglutaryl-CoA synthase 1)
